Organism: Homo sapiens
Source: Harmonizome dataset LINCS L1000 CMAP Signatures of Differentially Expressed Genes for Small Molecules
Set type: small molecule perturbation
Association: gene-small molecule associations by differential expression of gene following small molecule perturbation
Measurement: gene expression by L1000 assay

Increased expression (43):
CES1 CKB SLC7A11 DDX3Y TPD52L1 CAV1 AKR1C2 TRBC1 SORBS2 TXNRD1 IGL CD24 ALDH6A1 AKR1C1 KRT6A LTF ME1 1060P11.3 ENO2 NFATC3 PGD GCLC RXRA AKR1B10 GLUL
ABCB6 MARCHF6 TRDV3 BASP1 IGHMBP2 PLPP3 PHACTR2 EMP1 GSTA1 TRD TSKU AKR1C3 HMOX1 SFTPB TRAC ALDH3A2 GCLM KDM5D

Decreased expression (26):
ACAT2, LXN, NPRL2, THBS2, CAST, DENND1B, FN1, MGP, ADD3, CCNE2, PLAT, SDC4, IGF2BP3, CALML5, PDGFC, KRT23, IFI6, CXCL12, COL10A1, GALNT6, RPS11, ADGRG6, PXDN, PON2, RGS5,
TFPI2

Set: BRD-K45205755_-666_MCF7_6.0_h_10.0_um
